DMRTC2
Homo sapiens, Harmonizome dataset CM4AI KOLF21J CRISPRi Gene Perturbation Atlas

DMRT-like family C2.  (NCBI Entrez Gene Database, 63946)

Set type: gene perturbation
Association: gene-gene perturbation associations by differential expression of gene A following perturbation of gene B
Measurement: gene expression by RNA-seq

Increased expression (259):
UPK3A, MUC6, CD160, GLUD2, ZNF467, CYB561D1, TBX18, SIRPB1, OR10A2, FFAR4, UCP3, BMP8B, FGL2, CD209, PPBP, AGTR1, CLEC12A, HTR6, PARP3, ENAM, CARD18, FGD2, SLC26A4, SLC26A1, IZUMO3,
IGFL3, PLCH2, LRG1, WNT8B, PTK6, B3GNT8, B3GNT6, ATOH1, ACOT12, MPL, BMP3, LGALS9, CLEC14A, VCX, LRRIQ4, TNNI1, C8orf74, XCL1, GRIA2, ASPA, DIRAS2, TAL2, TNFAIP3, PTGFR, NRROS,
MS4A18, CPB2, MEIKIN, CHRNB3, SPMAP1, CFAP65, STYXL2, SEPTIN14, SPATS1, CES4A, ST6GALNAC1, FOXN4, TBC1D3L, SLC2A9, LMNTD1, TMEM40, CCN3, HTD2, RAB6D, THSD8, C1orf232, H2BK1, LOC124903233, H4C15, H3C14,
LHFPL7, LY6L, CFAP276, PPDPFL, JAML, ASB9, KHDC1L, LTBP2, ZNF436, IL36B, RS1, DDX43, TBX22, TBX20, SLC22A11, MEP1A, NTRK1, SIX3, TUBA3D, NPIPB9, SIM2, SYT15, RNF183, HNF1A, ACE2,
LRRC71, STARD6, CCR8, SPDYC, TBX3, TLR5, TLR2, HMGCLL1, SPDEF, GPR50, CEBPE, HSD17B13, DPRX, CXCR5, NOX1, CDHR4, SLC7A9, PTF1A, SLC6A17, PKDREJ, CLEC4C, LRTM2, OR56A4, NGFR, ERMN,
PHOSPHO1, DCAF12L2, NGB, RPA4, NACA2, GLYATL3, TMEM132E, HAMP, OXGR1, HUS1B, RSPH10B, CPA1, CSDC2, PFN4, CAPSL, TSPAN19, OPTC, GBX2, SYT5, SLC17A6, GOLGA8N, OR52N2, ITGB2, CHRNA1, C2CD4A,
EVPLL, LMOD2, COX7B2, MUC17, BCO1, RRH, CHST5, PLA1A, MDGA1, KLK7, CFP, PSMA8, FOXP3, ACKR2, ADIRF, MEIG1, IL17B, NUTM2A, CLCA2, TSSK1B, DEFB134, MS4A12, GH2, CARNS1, PPEF2,
AHSG, GPR179, TEX35, SLFN12L, TAS2R46, PLCD4, TRIM29, ZNF648, IHH, TCN1, MAPK8IP2, TMIGD2, CDCP2, SHOX, CHRDL2, APP-DT, MAMLD1, ODAD1, SLC5A8, PCDHA11, GSDMA, SPX, GFRA3, RUMY1, NTF4,
ZNF814, RHPN1, DDX19A, VPS18, SOWAHD, CABCOCO1, SGSM2, RNF13, HECA, RABL3, TEC, SLC7A2, CYP26A1, LCLAT1, ZNF225, STAC3, RECK, SERTAD1, CYP2B6, DZIP3, TXNL4A, ZNF33A, GMNC, PPIE, CASR,
RBM39, ZBTB26, TAB2, IFI6, MCOLN2, TRIM47, AMIGO1, TUBB8, SPRR2F, MTFR2, PCOLCE2, SMIM7, NRARP, SMC3, APAF1, OXLD1, STK38L, MED4, PRKCH, SPTLC2, FERMT2, SNX17, PLEKHM1, EEF1AKMT2, TMEM231,
ING2, SPRY1, MIDN, SAFB2, TMEM278, USP15, TMEM64, CXCL12, PPA1

Decreased expression (116):
HSPB8, SLC22A4, COL6A3, NLRP10, UNC5CL, BCHE, KLRD1, CCNP, TOMM20L, RAD21L1, MBOAT4, NLRC3, IQCJ, HSPB2, PROM2, WDR72, SLC39A4, PSORS1C2, PAQR6, ADGB, DRICH1, SHISA3, FAM161B, USP26, AKAP3,
VXN, PNLIPRP1, ITK, TEKT3, CIMAP2, HCLS1, C2CD4D, ENTPD2, TBXA2R, GRK7, COX7A1, ACOT1, TMED6, PLSCR2, BRME1, CUX2, ADAMTSL4, IFI27, CDH12, TNS2, TAMALIN, NGEF, STX1A, NOTCH2NLA, ATP8B3,
GINS3, EXOC3L2, PARP10, BMP4, FSAF1, ZNF37A, SIRT2, ATP2C1, PTCH1, BPNT2, DNAJC11, DUS3L, PRTG, ENG, SLC25A37, TTN, SOBP, SLC25A36, COA8, LRRC9, VCPKMT, FLRT1, PHLDA1, RHOBTB3, ABCC3,
ANKRD16, PPEF1, PCGF1, ADAM28, EPHA4, CFL1, C12orf43, LGALS7B, MBTD1, ZNF70, MAMDC4, ART3, JAM2, C14orf119, CCDC92, CSF1, DCLK3, QRICH2, ZFP3, RAPGEF3, ELN, TMEM168, DLST, ZNF511, PPP1R37,
NAMPT, KMT5B, RAB21, ASXL3, IQGAP1, RBFOX2, MSANTD3, CYB5B, VRK2, ANK1, SEPHS1, PUM2, CUL4A, WDR36, SLC27A4, IPO4
